# Characterization Protac Directed Brafv600E GSE148500 4

Organism: Homo sapiens
Source: Enrichr library RNAseq Automatic GEO Signatures Human
Set type: genes differentially expressed between conditions of a GEO RNA-seq study

Up-regulated or higher (250):
A2M, ABAT, ABCB4, ABCB9, ABCC2, ACSBG1, ACSL1, ADAM23, ADAMTS15, ADAMTSL4, ADD3, AHNAK2, AKAP6, ALCAM, ALDH3B1, ALPK1, ALPP, ANK3, AQP3, ARHGAP26, ARHGEF10L, ARHGEF3, ARHGEF37, ARHGEF6, ARMC9,
ARSD, ATOH8, ATP2B4, AZGP1, BEST1, BMF, BSCL2, C1QTNF1, CABLES1, CADM1, CAPS, CCN3, CD36, CD59, CD68, CD99L2, CERS4, CERT1, CFI, CHI3L2, CITED1, CITED2, COL11A2, COL14A1, COL16A1,
COL4A5, COL5A2, COL8A1, COL9A2, CPS1, CRYL1, CUBN, CYP1B1, CYP27A1, CYP4V2, DALRD3, DCT, DEPP1, DGLUCY, DHRS3, DKK3, DLEU7, DNAH9, DNAJC1, DYSF, EEIG1, ELF1, ENPP2, EPS8L2, ETS1,
FAM78B, FAXDC2, FBN1, FGF1, FHDC1, FLRT1, FOXD3, FREM2, GAB2, GALNT5, GAREM1, GAS7, GASK1B, GDF11, GLIS3, GPNMB, GRAMD2B, GRIK2, GRM8, GTF2IRD2B, HERC6, HLA-DMB, HMGCR, HPGD, HS6ST3,
IGFBP5, IL11RA, IL16, IL6R, INTS4P2, IRF9, ITGA4, JAKMIP2, JUN, KAT2B, KCNJ10, KCNN3, KDR, KIAA1549L, KIAA1755, KIF13A, KLF9, KSR2, LAMA2, LAMB3, LCTL, LGALS3, LSAMP, LYST, LZTS1,
MAF, MAP1B, MCC, MEF2C, MGAM2, MGP, MINDY1, MMP15, MMP2, MMP24OS, MOXD1, MR1, MTHFR, MTUS1, MVP, MXD4, MYLK, NAV2, NCALD, NFATC2, NR5A2, NREP, NTNG2, OLFML2A, ORAI3,
P2RX7, PBXIP1, PCDH10, PCDH7, PCSK2, PCSK6, PDE1C, PDE5A, PGM2L1, PGPEP1, PHACTR1, PHEX, PLEKHB1, PLEKHS1, PLP1, PLPP3, PMEPA1, PODXL, POU6F2, PPP2R2B, PRELP, PRKCD, PRKD1, PRUNE2, PTPRZ1,
PYGL, RAB26, RASA4, RASGRP3, RHOBTB3, RNF150, ROBO2, ROM1, ROPN1B, RP11-206P5.2, RP11-295K3.1, RP11-726G1.1, RRAS, SASH1, SCUBE3, SEMA3C, SEMA4B, SERPINF1, SESN3, SHISA4, SIDT2, SIPA1L2, SLC12A8, SLC16A4, SLC23A2,
SLC25A42, SLC35F1, SLC7A8, SLFN5, SORBS1, SORBS2, SORT1, SOX2, SOX4, SOX6, SPP1, SPTBN5, SRGAP3, ST6GALNAC2, STARD13, STON1, SULF1, SV2C, SYNC, SYT11, TAC1, TAOK3, TCTA, TENM3, TGDS,
TGFBI, THNSL2, TLCD2, TMEM178B, TMEM198B, TMPRSS5, TMTC2, TNS3, TP53INP1, TP53INP2, TRAK1, TRIM9, TRPM3, TRPM8, TTLL3, TUBA1A, TXNIP, VGLL4, VPS13D, VPS39, WBP1, ZEB2, ZNF536, ZNF608, ZNF773

Down-regulated or lower (250):
ABHD17C ACTN1 ADAM19 ADGRF1 AEN AKAP12 ALDH1A3 AMIGO2 ANO1 ANXA1 ARHGAP11A ARNT2 ASF1B ASNS ATAD2 AURKA AURKB BAIAP2L1 BLM BRCA1 BRI3BP BRIX1 BUB1B CACYBP CALB2
CBX2 CCN1 CCNB1 CCND1 CD55 CDC25A CDC45 CDCA4 CDCA5 CDCA8 CDCP1 CDK2 CEMIP CEMIP2 CHAF1A CKS1B CLSPN COL4A1 CORO2B CPAP CTDSPL CTPS1 DCLRE1B DDIAS DDX11
DKC1 DPYSL5 DSCC1 DSN1 DTL DUSP6 E2F1 E2F2 E2F7 EBNA1BP2 EGR1 EGR3 EPHA2 ERCC6L ERRFI1 ESPL1 ETV4 ETV5 EXO1 EXOSC2 EYA1 EZH2 FANCI FEN1 FGFRL1
FKBP4 FOSL1 FST FZD7 GEMIN5 GINS2 GINS4 GNE GNG4 GPR153 GPRC5A GPRIN1 GRAMD1B GRB10 HAPLN1 HASPIN HJURP HSPA8 IER3 IFNGR2 IGFBP3 IL13RA2 INHBA IQGAP3 ITGA6
ITGB3 IVNS1ABP KCNN4 KCTD15 KIAA0040 KIF15 KIF18B KIF21B KIF22 KIF23 KIF2C KIFC1 KNSTRN KNTC1 KPNA2 KRT80 KRT81 LDLR LEF1 LIF LMNB1 LPL LRATD2 LRP8 LYAR
MCM10 MCM2 MCM3 MCM4 MCM5 MCM6 MCM7 MCMBP MELK MEX3A MRTO4 MSH2 MSH6 MTHFD1L MTHFD2 MYO19 NASP NCAPD3 NCAPG NCAPG2 NCAPH NEDD4L NES NETO2 NOLC1
NPAS2 NRCAM NSD2 NT5E NTM NUP107 NUP205 ORC1 PAICS PAPSS2 PCNA PDZD2 PIM1 PLK4 PNP POLA1 POLA2 POLD3 POLE POLQ PPRC1 PRIM1 PTMA PUM3 PXYLP1
RAD51 RAD54L RANBP1 RCC1 RFC4 RFWD3 RMI2 RPA2 RRM1 RRM2 SACK1D SACK1G SDC1 SDC3 SERPINE2 SFRP1 SH2B3 SHCBP1 SHROOM3 SIRPB1 SKA3 SLBP SLC1A1 SLC1A5 SLC20A1
SLC29A1 SLC43A3 SLC7A1 SLFN11 SNRPB2 SNRPD1 SOX11 SPATS2L SPC24 SPRY2 SPRY4 SRSF7 STIL STX1A SYTL5 TACC3 TAF5 TBC1D4 TBL1X TCF19 TCOF1 TFAP2C TFB1M TGFA TGM2
THRB THSD4 TICRR TIMP3 TINAGL1 TLR4 TM4SF1 TMX4 TNFRSF10A TNFRSF12A TNFRSF21 TRIB2 TRIP13 TRMT6 TYMS UBASH3B UBE2C UHRF1 UNG WDR62 WDR76 WIPF1 ZFP36L2 ZMYND19 ZWINT

Study: GSE148500
